# Lomitapide

Organism: Homo sapiens
Source: Enrichr library LINCS L1000 Chem Pert Consensus Sigs
Set type: genes differentially expressed after treatment with a drug or compound
Resource: https://maayanlab.cloud/sigcom-lincs/#/Download

Up-regulated or higher (247):
SQOR, GSTM3, CHGB, QPRT, MUC16, ZBTB38, IFI44L, PQBP1, PPP3CA, FKBP14, MMP10, MID1IP1, GDF15, MYLK, NKX2-2, TFAP2A, AREG, TAP1, BST2, CFI, BRCA1, EEIG1, BAD, S100A2, MAPT,
SCGB2A2, CAMK2N1, TP63, OAS2, ACTA2, INPP4B, CTDSPL, NDE1, SERINC5, AQP3, SFN, IFI16, TACSTD2, LAMC2, ALCAM, OAS1, LYPD1, LSM5, CALML3, KLF5, PBLD, MDK, AK4, FABP4, AMIGO2,
SNAP25, PDLIM5, INSIG1, MSMO1, SLC7A8, PTGIS, STK10, ELF1, VCAM1, KIF16B, LAP3, THBS2, NTRK2, SLC38A2, HNRNPU, TM9SF3, DIPK1A, IFI27, GANAB, SPP1, IFI44, KRT23, BASP1, AQP1, PRKACB,
CCNG1, IFITM1, PRKCH, CAST, DLD, DACH1, OXTR, SCD, COQ8A, S100P, DSG3, PLEKHA5, ST3GAL5, RAP2A, FCGBP, RFX5, SC5D, CLINT1, RRBP1, CEACAM5, EEF1D, FRYL, SEMA3C, BICC1, ACAT2,
TXNIP, CXCL8, TAC1, CAPN3, FBP1, COLEC11, WIPI1, SPINK1, AGTR1, DNAJC12, CA2, RRAGD, SERPINB5, IFIT1, MELK, NNMT, CTSV, KRT5, CTTN, FOXN3, GNAS, SLPI, FBN2, TMEM45A, ADGRG2,
ADH5, TPP1, CXCL14, CDKN1B, SGCE, MAB21L2, SLC12A2, PCNA, C3, SPRR1B, PSMB8, SELENOP, ZMYND8, IRF7, MX1, DAB2, ATP8B1, MAGED2, TMT1A, DKK3, SERPINA5, ADAT1, HSPA8, MAP7, NUCKS1,
MRPS16, TAGLN, SCGB2A1, UCP2, SLCO3A1, EGFL6, ATP5IF1, BBX, IL1R1, AUTS2, PRKCSH, HTR2B, CTSA, LIMA1, MUC5B, CNOT4, GPR137B, LYPD3, FCMR, ECM1, PIP4K2A, HLA-C, GPNMB, KRT17, FERMT1,
WASHC4, ROBO1, SLC38A1, SORL1, CYBA, MKNK2, GSTK1, HELLS, RSAD2, PEG10, SLC39A8, SCGB1D2, ZNF160, TPD52, FGFR1, SERPINE2, NMI, ASS1, KYNU, SDC1, DHCR24, PDIA3, RAB29, DNAJA3, RNASE1,
HERC6, CCNI, TRIM29, TPBG, MAP1LC3B, BCAT1, SEMA5A, PLAT, MFAP5, GPD1L, ST6GALNAC2, LOX, DDIT4, OAS3, A2M, MSLN, ATP6V0E1, ENPP1, PRKD3, ZBTB20, SLC2A10, LPAR1, HERC5, SCML1, ZNF721,
CHN2, IFIT3, PDGFC, SPRR3, LY6E, L1CAM, HEATR1, C1R, FAM13B, KRT14, COMP, IFI6, CLIC5, RNF167, LAMP5, TRIM14, CFB, CRYBG1, COL10A1, SLC7A11, TCIM, VCL

Down-regulated or lower (245):
CYP1B1, CD14, CYP46A1, MAL, GLUL, TRIT1, FUCA1, IRF8, POLR2I, FZD5, SCO2, RGS2, KIF5B, OSR2, PROM1, PON3, CTNND1, PLPP3, CD151, STK26, SSBP3, SSBP2, YWHAH, PLCB1, BAG2,
TMC5, CLDN8, GZMA, TNFRSF12A, ABHD4, GEM, FCGR2C, SCN3A, CRLF1, FXYD6, THBD, LIPF, SNCA, LYN, EHBP1, TNS2, STRN4, GSTA4, EGR1, SMCO4, PHLDA2, NARF, ANGPT1, TLR1, RIOK3,
LCK, TPSB2, SHB, DPP4, CD38, OGFOD3, POSTN, AKT3, EAPP, DVL1, NMB, EMP1, ADAMDEC1, COL5A2, GNA11, B4GALT6, FBXL12, JAG1, ICAM2, CPM, FBXO28, HLA-DQA1, HACD3, RRAS, RCBTB2,
PDLIM4, ADGRE2, CTSH, UBE2S, GADD45G, DMAC2, CRK, SRC, TLR4, THUMPD2, ENC1, UBE2M, CHI3L1, PSMD12, IPO5, CXCL9, NR3C1, PMP22, SERPINB1, MTERF3, UBL3, SPIB, TBCD, CNN3, P3H2,
E2F2, TEK, SERPINA3, TRIM13, ANKRD28, NKX2-1, LAMA4, ADA, RASGRP1, GNAI1, TBC1D31, PGGHG, FABP7, CYB5A, OSBPL1A, ERAP2, MTA1, TLR5, NSMCE4A, AQP9, LTBP4, CDC42EP3, ARL4A, GRAMD4, GABRP,
CD84, STIMATE, CLIP3, THAP11, MRPL12, GALC, CHI3L2, MRGBP, SERPINF1, ID4, CD1E, HPSE, MZB1, POLG2, GSTT1, CCL19, CD2, FABP5, UTP18, GATA6, RIMS3, TMEM158, PPP2CA, RIPOR2, ETS2,
SLC7A7, NRIP1, IDH3A, SLC25A4, PRSS12, IKZF1, DSP, RFC3, PDZRN3, ORM1, CHST2, CD34, SERPINB9, VASP, PRR16, RBPMS, ACTL6A, ITGAE, TUT4, TGM2, TCF7L2, CAVIN1, PDSS1, RELB, TMEM185B,
CKB, PFKP, KRT15, SGMS1, GADD45GIP1, PRPS1, CXCL13, EDRF1, TENM1, AOPEP, SOCS6, CD9, LMCD1, CIAO3, PTGER3, GRWD1, SMARCA1, CNPY3, IGFBP6, LGALS2, PGC, NELL1, NIP7, CANT1, LTF,
NOTCH1, ID1, IL7, CD3D, ARMCX5, GGA1, MYCL, BRIX1, KCTD12, ZNF22, RTN2, RPF1, DEPP1, LILRB4, PPM1D, GIMAP6, CCL18, EFEMP1, TARBP1, ODC1, IFT57, CHP1, MYB, RPRM, FGL2,
SIVA1, RASSF4, YME1L1, RPS4Y1, SDHAF3, HGS, RRS1, CETN2, NOL11, CA11, LMO4, CUX2, TPM2, CTNNAL1, BCL3, FABP6, IL27RA, KHNYN, ADH1B, METRN
